# LJP005 HS578T 3H-YM-201636-3.33

Organism: Homo sapiens
Source: Enrichr library LINCS L1000 Chem Pert
Set type: genes differentially expressed after treatment with a drug or compound
Resource: https://clue.io/

Up-regulated or higher (46):
ADAM10 AMIGO2 ANXA1 ASNS ATF3 BHLHE40 BPGM CBLB CD59 CHAC1 CHL1 DDIT4 DDX3Y EYA2 FEZ2 FOSB FOXG1 GABRP HMGA1 HMOX1 ID4 IGFBP6 IGHM IKBKE KCNMA1
KRT14 MAP1B MYC NFIL3 PEG10 PLK2 POU2AF1 PTHLH PTN RCAN1 SELENOP SLC38A1 SMAD3 STAB1 STOM SYBU SYNM TFPI2 TRAF3IP2 TSC22D3 VTCN1

Down-regulated or lower (40):
ENPP2, MAL, KIF5C, CXCL10, TUBB6, MTSS1, BGN, CDC25A, HSPA1A, SPP1, IL32, CASP10, TIPARP, BEX1, CA2, AQP3, TFF1, CHERP, FHL1, CPA3, PODXL, TSPAN7, COQ8A, F13A1, ALOX5AP,
CLU, VAMP8, THAP11, AQP1, CLIC5, BIRC3, XIST, CCL19, FUT4, TMEM176B, MYH10, DPT, GATA3, CEACAM6, EEF1A2
